Organism: Mus musculus
Source: Enrichr library RummaGEO DrugPerturbations 2025
Set type: genes differentially expressed after treatment with a drug or compound
Resource: https://rummageo.com/

Up-regulated or higher (11):
- Fcrl2 (Fc receptor like 2)
- Hnrnpl (heterogeneous nuclear ribonucleoprotein L)
- Kcnmb2 (potassium large conductance calcium-activated channel, subfamily M, beta member 2)
- Lrrc17 (leucine rich repeat containing 17)
- Ppp1r3c (protein phosphatase 1, regulatory subunit 3C)
- Ptprk (protein tyrosine phosphatase receptor type K)
- Sh2d1a (SH2 domain containing 1A)
- Slc4a4 (solute carrier family 4 (anion exchanger), member 4)
- Sort1 (sortilin 1)
- Sytl5 (synaptotagmin-like 5)
- Tex38 (testis expressed 38)

Down-regulated or lower (20):
- Trim65 (tripartite motif-containing 65)
- Gfra1 (glial cell line derived neurotrophic factor family receptor alpha 1)
- Myo9b (myosin IXb)
- Hdgfl1 (HDGF like 1)
- Lrrfip1 (leucine rich repeat (in FLII) interacting protein 1)
- Trim67 (tripartite motif-containing 67)
- Fst (follistatin)
- Lrp12 (low density lipoprotein-related protein 12)
- Ctps1 (cytidine 5'-triphosphate synthase 1)
- Rtkn (rhotekin)
- Crb1 (crumbs family member 1, photoreceptor morphogenesis associated)
- Lyst (lysosomal trafficking regulator)
- Hoxb8 (homeobox B8)
- Prr5 (proline rich 5 (renal))
- Foxo6 (forkhead box O6)
- Cntrob (centrobin, centrosomal BRCA2 interacting protein)
- Hunk (hormonally upregulated Neu-associated kinase)
- Gpat3 (glycerol-3-phosphate acyltransferase 3)
- Stag3 (STAG3 cohesin complex component)
- Dlk1 (delta like non-canonical Notch ligand 1)

Set: GSE169155 6 V 2 ACETAMINOPHEN MOUSE
Study: GSE169155
